CSNK2A2 knockdown 96h A549
Homo sapiens, Enrichr library L1000 Kinase and GPCR Perturbations

Set type: genes differentially expressed after knockdown, knockout, mutation or overexpression of the named gene
Resource: https://clue.io/

Up-regulated or higher (300):
SLC35C1, ZBTB14, HCFC1, NUP188, RFPL1S, GHRHR, NEK1, ACAD10, NDST1, QTMAN, NUDC, MAML3, TEDC2, MYO10, LARP4B, ALPI, KIAA0319, GATA2, CRYGD, NENF, GNAT1, EXOSC1, FLT4, ICMT, UBE3A,
B9D2, SLITRK3, ERC1, LINC02249, SLC24A1, ZC3H14, NYX, IBA57, RPL10, PLCB2, BBS9, BRD7, RXRB, RPLP2, ADCYAP1R1, CC2D2B, SLC18A3, RFX3, EEF1G, EFCC1, ZBTB40, GLP1R, EIF2B5, TOP3A, WIZ,
DPY19L1P1, FBXO22, GRM2, ELAC2, GHSR, NCLN, ZNF224, WDR46, MRPL41, CACNA1E, ADAMTS7, RBM28, RPS2, IFT54, LOC100506571, LRP2BP, FSCN2, PKD2L2, EBNA1BP2, ZNF770, ITFG2, GPR107, MYL10, ZNF8, TECTA,
LINC01558, ZPR1P1, WRAP53, MINDY2, IKZF1, RPS15, VWA7, NPHP4, INTS15, TBCD, JPH3, WNT8B, CEP43, LOC100287483, KLHL35, SIGLEC8, LCOR, TCOF1, GNRHR, CFAP410, PDX1, TSC22D4, TBXA2R, RASIP1, ZZEF1,
CDK10, ANKMY1, FSHB, SLC12A3, SRRT, LETM1, ZNF384, ATP2C2, RPS28, JMJD6, C2CD3, AMZ2, CPLANE2, SMIM2, VPS16, USP22, URB1, SPIN2A, POFUT2, YES1, MCM3AP, DIAPH3, MMP20, TAC3, CDK5R1,
THOC1, SAMD4B, SMG5, TIAM2, VSTM4, ZNF696, ZXDB, POU6F1, CTDP1, WRNIP1, SIK2, XYLB, IL33R, CLCN2, THAP3, PRKACG, GPATCH8, OR7E19P, KCNA10, POU3F2, TCF25, ACKR5, LOC339290, TAF1C, SNTB2,
FAM204A, IL25, HECW1, SOX2, KDM4A, UBC, RHOT2, TNFRSF4, DCC, CAMKV, SRPK2, DNAH9, GMEB2, APC, GH2, CEACAM4, KIR2DS3, HNF4G, CHMP1A, TXLNG, TEX13B, NOLC1, IRS4, TBC1D30, DGCR8,
PIWIL2, PHKA2, BMP3, RRP1, KDM8, TAF1, BUD31, HDLBP, CELF3, GPR50, CTAGE1, HCN4, CNGB1, NKRF, CIAO3, DOHH, POU1F1, POU2F2, GPR75, SETDB1, JAK3, TRAF6, EPCIP, LPAL2, KIF25-AS1,
POLR2A, ZFHX2, C2CD2L, DNAJC2, MAPK8, MAP1A, TRIM17, AMELX, SLC39A9, GAB1, NXF1, INTS9, RPAIN, EPN1, DCHS2, KIR2DS4, ADRB3, MYC, ST7, MTHFSD, EPM2A, CHTOP, USP20, SLC22A13, TRPV5,
PAX3, PHLPP2, TEX15, TLN2, MGAT3, ZNF473, CHRNA10, IFT56, C22orf46P, CPSF4, RAB6A, H2BC13, RNF40, BAZ1B, AGTR2, MASP1, ZBTB7C, CSF2, RNPS1, FANCA, CLCC1, HLCS, KCNE1, RBM10, TRIM10,
ASTN1, ZNF3, ATRX, PNPLA4, KIAA0753, TAF6L, GFOD2, ATG4A, AKIRIN2-AS1, TRPM3, ASCL3, VENTXP1, BTNL2, ZBTB22, SIGLEC7, CSHL1, DHX57, RHD, EIF5B, DLGAP2, SEC14L3, AGAP2, IMPDH1, MOGAT2, CYP2F1,
GLP2R, LUZP2, GSN-AS1, NOP14-AS1, NUP214, FCGR1A, MIF, CEP250, TLL2, WDR44, BCKDK, SRF, SMARCA4, CHST10, ALPG, NFATC3, DCTN1, ANKS1B, API5, FAM153A, NAA40, BTNL3, HAP1, WDR77, DNAH6

Down-regulated or lower (300):
AGFG1, AMBP, CACNB4, LINC00588, TEF, TLE1, KCNK15, RDH11, RARA, FAABTP, UBA2, ANXA2, CSNK2A2, ADRA1A, CAST, PCIF1, DIABLO, KCNJ12, NDUFA6, ATP5F1E, LPAR4, KCNA3, CD47, CTSL, NIN,
MTHFR, UBE2D1, EMILIN2, CAMK4, GUCY1B2, NAA80, F10, COL19A1, ANXA7, GAPDH, AP4S1, SLC25A42, ZNF280B, FLJ11292, PSME2, TP53AIP1, PDE6A, FBXO38, RPS3A, MGAT5, PCDHB11, VIPR2, BRDT, S100A13, LOC1720,
OR7C1, CD46, CUL2, TUBG2, CRYGA, RPS10, KRT81, PARD3, SUMO1, GJA8, BNIP3, LRRN2, PSG1, ZBTB7B, KNL1, MTMR8, FCHO1, ABCC8, UGDH, TDRKH, GAD2, TRPC3, MCF2L-AS1, PTPRU, DIAPH2-AS1,
APAF1, NAG18, DNAJA3, ADRB1, CD68, N4BP2L1, SPACA1, RBMXL2, LOC220077, MUSK, PRSS23, SMG7-AS1, ZNF208, FGF3, ARHGEF28, DDR1-DT, FAM149B1, BLVRA, GPR39, ID2B, SMAD6, MAGEC1, CD63, SNTG2, SHH,
DUSP21, H4C6, MVK, SOX18, TBX5, TCP10L3, MBTPS2, RPL9, ALOX12P2, PAPOLB, PLSCR2, ZNF205-AS1, PPARA, GHRH, H2BC14, FOXE3, SEC22A, GIN1, SPR, MYO3A, LILRP2, PBOV1, ANXA4, MYCT1, PRKN,
SOX30, MRPS16, PRR34, MTMR7, KCNH6, H4C4, CAPN11, XPO4, H4C7, CREB3, ONECUT2, LY6G6E, WASHC5, H3C3, CDON, SCN1B, PRPS1L1, KRTAP1-3, MTRF1L, GNG13, SLC66A3, TFAP4, LOC51145, CLTA, VPS26A,
DRG1, PDGFB, PDC, GPKOW, MAP7D3, TPT1P8, LENEP, CASP3, IFNA2, RS1, PPIAL4A, MYO9B, FOXD2, FBXL8, CELA2A, NR2C1, GABRR2, HEXA-AS1, LDLR, PCCA, MLL4, GP6, KDM5D, MSI1, ZFY,
CINP, DNAJB12, SH3BP2, ZNF132, USP49, SIRT6, LOC100287387, HSPB1, NACA2, PYGO1, BMP8A, DTX2P1-UPK3BP1-PMS2P11, L2HGDH, SLC35F6, NIT1, FLJ21369, ACTR10, AKIP1, IL22RA1, FAM224A, GJA5, DYRK1B, P2RX2, TMOD3, CRYBA2,
ELOA2, F2RL3, OSBPL7, MGC13053, ADCY10, CST8, NOCT, FSTL4, HES2, ABI2, CD9, PDE6H, PDE11A, H2AC16, HOXD3, DLX4, ATG10, F2, TUBA1B, RPL30, GABRA3, RRAGA, PPP1R3A, HMGCR, SLC12A6,
TMCO1, ADAM3A, BTBD7, PSMC6, ZNF771, STAMBPL1, GNAS, KCNH1, GRM7, TAAR3P, LATS1, ZNF257, HIC1, PFN1, PCDHA6, FLJ13224, ATP2B3, CEP97, RPL7A, KIAA0087, SLC19A4P, DELEC1, CDK5R2, CTAGE11P, PPP1R2C,
MAGEC3, PREX2, COQ8B, DMC1, TBX6, NECAB3, TRIM3, MYH15, EDC3, PDE4A, ZMYM5, TUT7, ZNF407, LOC100131825, HTR7P1, EFNA2, PLAA, KRTAP5-9, TMC7, GRM1, MEIS2, MAT2A, GAL3ST1, PRKAG2, GUCY2D,
CCDC82, OR10C1, CATSPERG, LRRC20, EWSR1, FAH, MORC1, CRHR1, KCNC4, IL12A, WNT3, PCBD1, PLEKHA1, GSG1, TNNI3K, KPNA2, OPRM1, UBA3, GABRR1, OR3A2, SKIL, TEX41, CHMP4A, NIPSNAP1, MAP2K7
